# CRCGN012_HEPG2_24H:C09

Organism: Homo sapiens
Source: Harmonizome dataset Carcinogenome Chemical Perturbation Carcinogenicity Signatures
Set type: small molecule perturbation
Association: gene-small molecule perturbation associations by differential expression of gene following small molecule perturbation
Measurement: gene expression by L1000 assay

pentachlorophenol 9.85 um perturbation at 24 h in HEPG2 (Carcinogenome)

Increased expression (38):
E2F2, PNKP, INPP4B, DYNLT3, P4HTM, VAT1, EPHA3, RRAGA, DENND2D, TXNRD1, SATB1, STK10, CCNF, MVP, NR3C1, HERC6, LPGAT1, PLSCR1, JADE2, HOXA10, GPATCH8, ANXA6, BAD, ANO1, SLC27A3,
HOMER2, ETFB, UBQLN2, CCL2, NUDT9, ABCC5, MMAB, ADGRE5, PPP2R5E, CNPY3, RNF128, KDM3A, PPARG

Decreased expression (30):
- LDHD (lactate dehydrogenase D)
- SLC35F2 (solute carrier family 35 member F2)
- CCNB2 (cyclin B2)
- MRPS2 (mitochondrial ribosomal protein S2)
- SLC25A13 (solute carrier family 25 member 13)
- ZMIZ1 (zinc finger MIZ-type containing 1)
- CD320 (CD320 molecule)
- CRELD2 (CRELD disulfide isomerase 2)
- EGF (epidermal growth factor)
- CDC20 (cell division cycle 20)
- PLEKHJ1 (pleckstrin homology domain containing J1)
- ARID5B (AT-rich interaction domain 5B)
- PEG10 (paternally expressed 10)
- TRIB3 (tribbles pseudokinase 3)
- ZNF586 (zinc finger protein 586)
- DNTTIP2 (deoxynucleotidyltransferase terminal interacting protein 2)
- DSG2 (desmoglein 2)
- IFRD2 (interferon related developmental regulator 2)
- SLC7A5 (solute carrier family 7 member 5)
- NGRN (neugrin, neurite outgrowth associated)
- GOLT1B (golgi transport 1B)
- SNX11 (sorting nexin 11)
- REXO4 (RNA exonuclease 4)
- GRB7 (growth factor receptor bound protein 7)
- USP6NL (USP6 N-terminal like)
- LAP3 (leucine aminopeptidase 3)
- SPAG4 (sperm associated antigen 4)
- PECR (peroxisomal trans-2-enoyl-CoA reductase)
- PCNA (proliferating cell nuclear antigen)
- TMEM115 (transmembrane protein 115)
